Organism: Homo sapiens
Source: Enrichr library Proteomics Drug Atlas 2023
Set type: proteins whose abundance changes after treatment with a compound
Resource: https://www.nature.com/articles/s41587-022-01539-0

Up-regulated or higher (147):
- SLC38A7 (solute carrier family 38 member 7)
- SYTL3 (synaptotagmin like 3)
- CDC14A (cell division cycle 14A)
- MYL3 (myosin light chain 3)
- RNF6 (ring finger protein 6)
- CKS1B (CDC28 protein kinase regulatory subunit 1B)
- NFE2L3 (NFE2 like bZIP transcription factor 3)
- TRMO (tRNA methyltransferase O)
- BPTF (bromodomain PHD finger transcription factor)
- CMC1 (C-X9-C motif containing 1)
- NOLC1 (nucleolar and coiled-body phosphoprotein 1)
- VASN (vasorin)
- DNAH2 (dynein axonemal heavy chain 2)
- RWDD2A (RWD domain containing 2A)
- H3C1 (H3 clustered histone 1)
- METTL25 (methyltransferase like 25)
- ALKBH5 (alkB homolog 5, RNA demethylase)
- PPP1R14C (protein phosphatase 1 regulatory inhibitor subunit 14C)
- F3 (coagulation factor III, tissue factor)
- ULK1 (unc-51 like autophagy activating kinase 1)
- ATXN2 (ataxin 2)
- CROCC2 (ciliary rootlet coiled-coil, rootletin family member 2)
- UBTD2 (ubiquitin domain containing 2)
- SCAP (SREBF chaperone)
- VMA12 (vacuolar ATPase assembly factor VMA12)
- RGP1 (RGP1 partner of RAB6A GEF complex)
- TULP4 (TUB like protein 4)
- CFAP58 (cilia and flagella associated protein 58)
- HBA1 (hemoglobin subunit alpha 1)
- POTEE (POTE ankyrin domain family member E)
- UBE2E2 (ubiquitin conjugating enzyme E2 E2)
- PMF1 (polyamine modulated factor 1)
- RAD52 (RAD52 DNA repair protein)
- B4GALT5 (beta-1,4-galactosyltransferase 5)
- SLC35F2 (solute carrier family 35 member F2)
- LRRC7 (leucine rich repeat containing 7)
- PLD6 (phospholipase D family member 6)
- ADM (adrenomedullin)
- FAT3 (FAT atypical cadherin 3)
- ONECUT2 (one cut homeobox 2)
- FAM171A2 (family with sequence similarity 171 member A2)
- OSER1 (oxidative stress responsive serine rich 1)
- CCDC117 (coiled-coil domain containing 117)
- ZC4H2 (zinc finger C4H2-type containing)
- ZFP36L1 (ZFP36 like 1 zinc finger CCCH-type)
- KIAA0825 (KIAA0825)
- RAPGEF5 (Rap guanine nucleotide exchange factor 5)
- PDP2 (pyruvate dehydrogenase phosphatase catalytic subunit 2)
- ST3GAL6 (ST3 beta-galactoside alpha-2,3-sialyltransferase 6)
- DRC4 (dynein regulatory complex subunit 4)
- ARL6IP6 (ARF like GTPase 6 interacting protein 6)
- CACNA1E (calcium voltage-gated channel subunit alpha1 E)
- SP110 (SP110 nuclear body protein)
- TMEM39B (transmembrane protein 39B)
- KSR2 (kinase suppressor of ras 2)
- PKHD1L1 (PKHD1 like 1)
- LRIG2 (leucine rich repeats and immunoglobulin like domains 2)
- EPB41L1 (erythrocyte membrane protein band 4.1 like 1)
- ZNF362 (zinc finger protein 362)
- USP45 (ubiquitin specific peptidase 45)
- SLC11A2 (solute carrier family 11 member 2)
- NAP1L1 (nucleosome assembly protein 1 like 1)
- B2M (beta-2-microglobulin)
- SYDE1 (synapse defective Rho GTPase activating protein 1)
- ZFP37 (ZFP37 zinc finger protein)
- RAB36 (RAB36, member RAS oncogene family)
- GALNT18 (polypeptide N-acetylgalactosaminyltransferase 18)
- FBXL2 (F-box and leucine rich repeat protein 2)
- TRIM39 (tripartite motif containing 39)
- GAS2L1 (growth arrest specific 2 like 1)
- RETREG1 (reticulophagy regulator 1)
- DENND3 (DENN domain containing 3)
- ARFIP1 (ARF interacting protein 1)
- DECR2 (2,4-dienoyl-CoA reductase 2)
- MTHFR (methylenetetrahydrofolate reductase)
- FOXM1 (forkhead box M1)
- ALDH1L2 (aldehyde dehydrogenase 1 family member L2)
- ZNF675 (zinc finger protein 675)
- MYH4 (myosin heavy chain 4)
- ZNF696 (zinc finger protein 696)
- TMEM222 (transmembrane protein 222)
- ALDOA (aldolase, fructose-bisphosphate A)
- DDX46 (DEAD-box helicase 46)
- DMD (dystrophin)
- PER2 (period circadian regulator 2)
- MANEAL (mannosidase endo-alpha like)
- ZC3H12C (zinc finger CCCH-type containing 12C)
- NR1D2 (nuclear receptor subfamily 1 group D member 2)
- EXT1 (exostosin glycosyltransferase 1)
- STK17B (serine/threonine kinase 17b)
- ADGRG6 (adhesion G protein-coupled receptor G6)
- ZFP64 (ZFP64 zinc finger protein)
- LEPROTL1 (leptin receptor overlapping transcript like 1)
- RAB12 (RAB12, member RAS oncogene family)
- YOD1 (YOD1 deubiquitinase)
- SLC39A4 (solute carrier family 39 member 4)
- MPDZ (multiple PDZ domain crumbs cell polarity complex component)
- TUBAL3 (tubulin alpha like 3)
- ZSCAN26 (zinc finger and SCAN domain containing 26)
- PIGH (phosphatidylinositol glycan anchor biosynthesis class H)
- RP9 (RP9 pre-mRNA splicing factor)
- SEMA4F (ssemaphorin 4F)
- BRD10 (bromodomain containing 10)
- SAMTOR (S-adenosylmethionine sensor upstream of mTORC1)
- MYNN (myoneurin)
- ACTBL2 (actin beta like 2)
- ATP2C2 (ATPase secretory pathway Ca2+ transporting 2)
- PARPBP (PARP1 binding protein)
- CALU (calumenin)
- TIMM8A (translocase of inner mitochondrial membrane 8A)
- RANBP6 (RAN binding protein 6)
- NFKBIE (NFKB inhibitor epsilon)
- CCDC170 (coiled-coil domain containing 170)
- DENND5A (DENN domain containing 5A)
- LMO4 (LIM domain only 4)
- LRRK2 (leucine rich repeat kinase 2)
- RNF187 (ring finger protein 187)
- RAP2C (RAP2C, member of RAS oncogene family)
- TTYH3 (tweety family member 3)
- IGFBP6 (insulin like growth factor binding protein 6)
- KLF2 (KLF transcription factor 2)
- ZFP30 (ZFP30 zinc finger protein)
- ZNF485 (zinc finger protein 485)
- NR1H2 (nuclear receptor subfamily 1 group H member 2)
- KCTD12 (potassium channel tetramerization domain containing 12)
- AGAP2 (ArfGAP with GTPase domain, ankyrin repeat and PH domain 2)
- CACNB3 (calcium voltage-gated channel auxiliary subunit beta 3)
- IL6ST (interleukin 6 cytokine family signal transducer)
- TBC1D7 (TBC1 domain family member 7)
- MYH7B (myosin heavy chain 7B)
- TTN (titin)
- LPIN1 (lipin 1)
- TSLIG3C (tRNA splicing ligase complex subunit 3C)
- MCPH1 (microcephalin 1)
- LARP6 (La ribonucleoprotein 6, translational regulator)
- CEP72 (centrosomal protein 72)
- RASA2 (RAS p21 protein activator 2)
- MYO7B (myosin VIIB)
- CCN1 (cellular communication network factor 1)
- SPRED2 (sprouty related EVH1 domain containing 2)
- SHANK3 (SH3 and multiple ankyrin repeat domains 3)
- ADCY10 (adenylate cyclase 10)
- EIF3C (eukaryotic translation initiation factor 3 subunit C)
- KLK10 (kallikrein related peptidase 10)
- MAGEA12 (MAGE family member A12)
- LSM10 (LSM10, U7 small nuclear RNA associated)
- ERC2 (ELKS/RAB6-interacting/CAST family member 2)

Down-regulated or lower (148):
DAP FGFBP1 LANCL3 CSRNP1 FOXC1 BLOC1S3 ZNF57 CCNDBP1 APOBEC3D TIMM10B BRD8 MYO15B RELT SIDT2 TPST1 ZBED6 EPHX4 FBF1 GTSF1 ARFRP1 CTHRC1 ZKSCAN3 AGPAT4 B3GNT3 GSTM4
TMEM231 LAMA5 ANKRD46 ADI1 ZNF526 NRBF2 RNF130 ZNF101 NDRG2 ZNF428 ARID5B LMX1B PXMP4 TCEAL8 SARDH REX1BD FUCA1 MSRB2 SMO GGACT QTGAL PPP2R5B ADCK1 RCAN1 SLC38A12
COQ9 TLL2 XRCC2 MINDY2 BICRA HAUS7 LATS2 DNAH14 DYNC2LI1 FGFR2 ZBTB4 CNST CALHM2 TPM1 JPT1 MCOLN3 CCDC158 MED28 GON7 TBC1D13 ZNF226 RHBDD1 MOSPD3 CLN3 TMEM59
KLHL22 DMWD AMACR ARHGEF28 UST KLHDC10 ZNF799 BEND7 F2 TXNDC15 VWDE GTF2A1 ZNF552 OSTF1 UNC80 TNK2 COQ4 VTN VSNL1 IER2 ANKEF1 CSNK1G1 HYKK DNAH6 SNAP91
BBS1 CHCHD4 SEMA3C GNB5 ATG2A MAPKBP1 FN1 DAPK2 USP48 MAP2 PLK4 RUBCN B3GALT6 ZMYND19 IFI30 ZNF22 HPCAL4 DTX2 FOSB SLC6A17 PPP1R3D ACTN3 UBE2B ZFPM1 ERMARD
PTMS GM2A CCDC127 RNF185 DHRS2 DDT ZC3H10 CDC45 PKD2 DMTF1 SNX19 UROS BSDC1 USP46 SGMS1 BORCS5 AASS TMED2 ARHGEF3 SHPRH TMOD2 TM7SF2 CDS2

Set: 4-Methylhistamine
